Organism: Homo sapiens
Source: Harmonizome dataset CMAP Signatures of Differentially Expressed Genes for Small Molecules
Set type: small molecule perturbation
Association: gene-small molecule associations by differential expression of gene following small molecule perturbation
Measurement: gene expression by microarray

Increased expression (99):
ACBD4, ADAM5, ADAMTS7, ANG, ANKRD7, ASPN, ATG10, ATP10B, ATP8A2, BUB1, CA5B, CAMK2B, CBFA2T2, CCL27, CDC42EP1, CERS4, CLEC2B, COL13A1, COL4A3, CRMP1, CRYGD, CTIF, CYP46A1, DDX6, DMPK,
DTX2, EFCAB11, EMID1, ETV7, FBXO21, FGD1, FRMD1, FXYD5, GNPTAB, GPATCH4, GSK3A, H2AX, HIF3A, HOXB2, IBSP, ITGA2B, ITIH3, KAT6A, KCNJ15, LILRA6, LPAR3, LRRC1, MAB21L1, MAP2K7, MARK4,
MNMIP1, MTCL2, MTHFR, MX2, MYBPC3, NOTCH4, NR3C1, OPRM1, OR2B6, OSBP2, PCDHA9, PDE6B, PDHA2, PFKFB2, PGAP4, POU2F2, PRB1, PROM1, RAB3GAP2, REC8, RGS14, RIF1, RIN3, RORC, SCD5,
SCN11A, SDHD, SLC39A9, SPTBN1, STAT2, SWAP70, SYT5, TBX5, TCEAL2, TGFBR2, TIMM8A, TJAP1, TLR2, TNFRSF25, TRBC1, TRIL, TSC2, WNT10B, ZFPL1, ZNF205, ZNF235, ZNF528, ZNF589, ZSWIM1

Decreased expression (98):
NFKBIL1 LAS1L MYO1E C3 MTCP1 DRC9 ELOVL4 ZBTB22 IPO8 ABCF3 GTF2A1 BFSP1 B3GALT4 CACNA1H ZNF136 ABCA7 TET3 CRLF1 MTHFSD MAGEB2 NYNRIN SENP7 TRDMT1 OR2F1 MYF5
ETNK2 IFT81 SLC25A23 TUT1 GPR143 ITGA3 DCAF4 PIGQ TRMT44 WARS2 SLC30A3 BEGAIN ZNF37BP UPK3B TMEM209 ZFP37 CLGN TBC1D2 CORO7 HP1BP3 DDX50 HERC6 ZNF280D QTRT1 DNAJA4
FAM120C IL17RA LOXL3 RNF19A H2AC13 MBTD1 MXD3 RFXAP DNALI1 FAM131A MICAL1 CAMK4 KIAA0319L DDX51 BTBD8 A1CF INKA2 B3GNT3 RAB3IL1 WDR62 ZNF10 AHSP PLEKHF1 MAL GINS4
IL12RB1 HYI FARP2 TINF2 PLEKHS1 CBL S100A2 DGKE S100A9 FLJ22184 B3GNT4 KREMEN2 ERCC4 TIMM50 NME5 SLIT2 CHKB GNA14 PYHIN1 RAB11FIP5 SPACA9 ZNF652 TMOD1

Gene set: meclofenamic acid-2291
